Organism: Mus musculus (genes given as human orthologs)
Source: ChEA3 benchmark signatures
Content: genes that go up after a single transcription factor is knocked out, knocked down or overexpressed (GEO study)

Genes (178):
ABCC4, ABHD4, ABTB1, ACBD7, ADH4, AIF1, ALG6, ANGPTL4, APOE, ATG10, AVPI1, BCO1, BST1, C1QA, C3, CABLES1, CAMK2N2, CCDC40, CCL8, CCR2, CCR8, CD180, CD200R1, CD24, CD86,
CDH17, CHAC2, CHRNE, CLEC10A, CLEC7A, CMPK2, COA4, COA7, COL3A1, COX7A1, CPA2, CPA3, CPM, CRADD, CSRP1, CTSE, CTXN1, CXCL3, CXCL9, DEFA3, DEPDC7, DHRS13, DKKL1, DMAP1, DNAJB13,
DNAJC12, DNASE1L3, DPY19L3, E2F7, EBI3, EID2, ENDOU, ENPP4, FAM178B, FBXO17, FBXO32, FKBPL, GALNT9, GGCX, GLRX, GNA15, GNAT2, GNG11, GNG3, GPR35, GRB7, GZMM, H4C11, HDC, HEMGN,
HGSNAT, HIGD1C, IBA57, IFT43, IGF2BP2, IGSF6, IL33, INPP5A, IRAK2, JMJD7, KBTBD7, KCTD17, KLRG1, KRT10, LIPT1, LRATD1, LRRCC1, LY96, LYSMD1, MAMDC2, MEST, MILR1, MOB2, MORN4, MUL1,
MYL10, NDRG2, NFE2, NLRX1, NPDC1, NUDT10, NUDT11, NYAP1, OVOL2, P2RY6, P4HTM, PAQR3, PARD6B, PDPN, PEX12, PLA2G7, POLR3GL, PPFIBP2, PPP1R3G, PPP2R3A, PRR5L, PRSS16, PTGES3L, PTPN3, PTPRVP,
RALGAPA2, RAMP3, RBBP9, RHOD, RND1, SAA3P, SBSN, SELENOM, SEPTIN4, SETD4, SH3YL1, SLAMF8, SLC16A13, SLC17A6, SLC6A12, SLC6A13, SOAT2, SPO11, SRSF12, ST7, STARD10, STK32C, STX19, SULT2B1, SUOX,
SUSD1, SYDE2, TBC1D4, TMEM106A, TMEM14A, TMEM191C, TMPRSS6, TNFRSF13B, TNNI3, TNNT1, TRIM46, TRPM4, TSPAN6, TTC16, UBE2L6, UBTD2, UGT1A10, UNC5CL, VAV3, WDR25, YPEL4, ZAN, ZCCHC18, ZFYVE16, ZKSCAN5,
ZNFX1, ZSCAN21, ZSCAN22

Experiment: EGR2 KD MOUSE GSE53388 CREEDSID GENE 2344 UP
